# Cell-essential genes in OCI-AML-2

Organism: Homo sapiens
Source: BioGRID ORCS
Library: Human CRISPR Library v.1.1 (CRISPRn, knockout, Cas9)
Format: Pool, negative selection
Genes scored: 17995
Analysis: BAGEL
Hit criterion: Score.1 (Bayes Factor) > 0.0
Study: Behan FM (2019), PMID 30971826

Genes with a Scaled Bayesian Factor (BF) greater than 0 were identified as fitness genes (hits) for this cell line in this CRISPR screen. The modified BAGEL analysis computed gene-level BFs by the sgRNAs by averaging them instead of summing them. A 5% FDR threshold was used.

Hits (1559):
TBC1D3F, RPS14, EEF1A1, RPS18, USP17L5, 729574, IRF8, RSL24D1, CEBPZ, RPS21, LSM3, RPL19, PPP4C, CAD, SUPT5H, CSE1L, ANAPC10, MRPL34, OGT, GTPBP4, POLR2B, UBTF, PPWD1, TOE1, SRSF2,
SPC24, RPL13A, ESPL1, LSM7, LONP1, CKAP5, SS18L2, DARS1, POLR2F, EIF6, MAT2A, COPB2, NOP58, TINF2, MED11, THOC2, SEH1L, SUPT16H, RPS11, RPL30, SRBD1, RPL7A, POP1, DTYMK, ARL2,
RRM1, TYMS, RPA3, IPO13, H2BC3, NIP7, MRPL17, SRSF7, YRDC, ADSL, MCM7, PSMG4, ALG2, RACGAP1, EIF3B, CARS1, MFAP1, DBR1, ERCC3, RPL5, RPS7, UBA52, MFN2, KIF23, PSMB3,
RPL12, PRMT1, RPL31, YARS1, TSR2, SLC4A7, EIF4A3, CDK6, RPL6, BCL2, LAS1L, HNRNPL, RPA1, SNRPD3, TICRR, PRAMEF6, VPS25, RPL11, SMC4, SCAP, CCNK, ILF3, CPSF3, TAF6, SPOUT1,
UBE2D3, POLR2A, TAFAZZIN, MBNL1, WBP11, GTF2E2, MED22, RPS23, PHB2, PHB1, MED14, SAE1, SBDS, DYNC1I2, CDT1, BIRC5, SF3B5, RPL23A, PPP2CA, DNAJC9, CFL1, EIF3F, ATP6V1A, RPL23, XAB2,
NAMPT, NEDD8, EIF5A, SRSF3, POLR2C, RPL34, RPL32, RPL3, RPL27A, RPL26, RPL21, RPL18A, RPL17, RPL15, RPL13, RGPD6, RAN, PSMA2, PRPF38A, PLGLB2, PCNA, ORC6, NPIPA5, SNU13, H2BC7,
GPX4, GINS2, FAM86B1, DNM2, DHFR, DDX56, CSNK1A1, CDC27, BCL2L2-PABPN1, ATP6V0D1, ATP6V0C, ALG1L1P, UBL5, POLR1F, TUBB, TOP2A, TERF1, SNRPG, SNRPF, SNRPE, PRELID3B, SF3B3, RPS8, RPS4X, RPS28,
RPS27A, RPS20, RPS15A, RPS15, RPS12, RPL7, RPL37A, RPL36, IMP3, CCT6A, WDR43, PLK1, MAD2L1, ERH, DPY30, RCC1, NAA50, ABCE1, SNRPD1, MCM2, MED4, RBX1, DKC1, RPS19, MYC,
LUC7L3, RAD51, YBX1, SMARCA5, TAF12, HEATR1, NARS1, PRELID1, SF3A3, RPS3, TOP3A, CBFB, DNAJC11, WDR18, RPAP1, VCP, MED18, PRAMEF5, USP5, EIF1, SNRPA1, SMC5, PTBP1, MCL1, SNRNP27,
PSMA3, EIF3D, CAPZB, NAT10, RPLP1, NSA2, MVD, PUF60, GEMIN6, ECD, GTF2A2, PSMB6, WDR77, GINS1, IGBP1, GET4, PSMB4, TSG101, NUP85, POLD1, UBE2I, VPS28, CDS2, MAK16, ACTR10,
LSM5, SF3B6, PCBP2, SLC38A2, RPL8, CNOT3, CEBPA, NAA20, HSPA9, RCL1, POP5, HMGCS1, PGD, PSMA6, KAT8, CDC37, ISCA1, SART3, RACK1, CDK1, CDIN1, RBM17, PSMA7, CDK9, DTL,
WDR33, SMC1A, SF1, PPIL1, NOP56, LSM2, CTDP1, EIF4E, MED6, INTS11, NIFK, ANKLE2, ATR, RHOA, NSF, NDUFC2, HNRNPK, QARS1, ATP5F1A, RSL1D1, RPS5, SRP19, CHORDC1, GTF2E1, HAUS1,
SCD, MRPL57, RTF2, UFD1, KRTAP4-11, WEE1, SARS1, COPB1, GMPS, TIMM13, CDC7, XRCC6, NCAPG2, NELFB, MCM5, SSU72, EEF2, UTP20, POLR2G, GTF2B, SUPT6H, TTC27, MCM6, FIP1L1, FBXW11,
MRPS18A, CCT3, MDM4, NDUFB9, GINS4, NOP16, DDX21, RPP38, MTBP, DDX54, MPHOSPH10, EFL1, PRPF19, PCYT1A, RRN3, RIOK1, RBMX, PRPF31, TONSL, COX17, NAA15, PRPF38B, CDC16, BRF2, PSIP1,
LCE1E, RPSA, SNRNP200, TRMT112, ATP5PD, ENY2, STAG2, SRSF6, UBE2M, SMU1, RPLP2, RFC5, NUP155, PSMA1, NDUFB3, GOSR2, INCENP, POP7, LSM4, ZEB2, PMPCB, NDUFA13, GGTLC2, ALDOA, PKMYT1,
NCBP2, ARMC7, COPS5, NCAPH2, RRP9, RUNX2, GPKOW, LCE2A, SNW1, PHAX, NCAPG, ATP2A2, FPGS, AARS1, IPO11, NKAP, UTP18, SUPV3L1, MRPL41, MED28, SPC25, NOL6, RPL35, PRC1, PSMD12,
GPN2, MYB, SRSF1, ELOB, PAFAH1B1, POLR3A, CHAF1A, TRAPPC8, PRPF8, MED27, CHEK1, TANGO6, ISG20L2, MED12, GAK, HCFC1, WDR1, RBBP4, TUFM, XRCC3, ZBTB35, AQR, PSMD11, SNAPC3, NOP9,
SNRNP25, SLU7, NOL9, CRNKL1, FAM50A, PSMD6, NPLOC4, TADA2B, NAPA, PSMC3, DIMT1, SAMM50, XRN2, PTPN23, MED30, RPLP0, RAD51C, NDUFA6, DHX15, RPL22, PDSS1, TUBGCP4, TOP1, WDR75, COPA,
LTO1, EFTUD2, NIPBL, EIF2B2, TUBG1, NSMCE3, TTC4, DHX37, SYMPK, GSPT1, RASA4, ICE1, FARS2, DHODH, UQCR10, POTEM, DUT, PPIA, CENPM, IFITM3, PRIM1, COPZ1, ATP6V1C1, MRPS30, DDX20,
GNL3, TRAPPC2, PKM, PRPF4, EXOSC9, RPA2, INTS9, USP36, EIF3A, CLP1, RFC2, HSPA8, ENO1, DDB1, SEC13, MARS1, UBE2J2, SPI1, DAP3, MCM3AP, RBM14, PES1, TRAPPC3, GET3, COPS2,
LYRM4, RPL28, RRP12, RUVBL2, RPF1, DNAAF10, DMAP1, SNAPC1, NUDT21, DAD1, PDPK1, H2BC9, CCT8, BUB3, SMC6, PSG2, RPS24, RRS1, UQCRC2, SKP1, EIF2S3, TRA2B, NDUFC2-KCTD14, TFDP1, RFC4,
ELL, SARS2, CHMP2A, POLA2, RPL18, SDHC, TSLIG1, PWP2, ACTR6, CDC23, DR1, CENPK, SNRPD2, SAP30BP, RBMXL1, TOPBP1, GEMIN8, POLR3B, KARS1, TRAPPC1, RPL10A, LRPPRC, BUD23, TRNT1, HIRA,
OGDH, KRR1, TAF1B, THOC5, MED24, ARFRP1, TIMM9, AAMP, NDUFC1, PSMB2, DDX5, MTHFD1, LRP8, PRMT5, CDC20, UXT, NAA38, VIRMA, MRPS33, CPSF2, DGCR8, MRPS21, TAF1C, PSMD3, LCE1F,
COPS6, EXOSC3, NDUFS8, CHAF1B, POLR2K, POLR1E, GUK1, ACTR2, DHDDS, LARS1, MED16, LYL1, ILF2, NVL, UTP6, KIN, UTP4, MTREX, SACM1L, NOC2L, MRPL23, POLR2L, NCBP1, RABGGTB, EIF3I,
PAK1IP1, RAD21, POLR2D, PCID2, COX6B1, GOLGA6A, SUZ12, POLR1H, ZMYND8, TUT1, SSRP1, TXNL4A, COX11, VARS1, NDUFB7, GARS1, TFRC, ZPR1, SRCAP, CITED2, TTC1, SNRNP35, TBCB, NELFCD, H2BC15,
LSG1, MYH9, PAM16, EIF2B4, ARCN1, MED21, RHEB, COG1, RNMT, GNB1L, CDC45, SFPQ, SMC3, EIF2B3, NCAPH, RPS9, WDR82, MORF4L1, CDC5L, RBBP8, RPL36A, ATP6V1B2, TARDBP, CDK11A, SSBP1,
NUBP1, EIF3CL, CXXC1, USP7, RRM2, SBNO1, WDR24, TRIAP1, XRCC5, PSMD2, THOC3, RPF2, SEM1, UMPS, RIOK2, POLE, NDUFB8, PDRG1, TAF6L, ATP6AP1, CHD1, POLR2E, POLR2I, SNUPN, USPL1,
MIOS, WDR70, HYPK, RPL14, INO80, ATP6V1G1, SNRNP40, PSMC6, SNAPC2, NUS1, GRWD1, U2AF1, CWC22, PPP1R8, PTMA, MED23, WDR3, ZCCHC9, FECH, HNRNPH1, CINP, GRPEL1, ERCC2, SUPT4H1, EED,
MED31, HSPD1, MVK, CFAP298, NUDT4, MRPL43, COX4I1, NEDD1, ATP1B3, TCOF1, HTATSF1, NUP133, MAD2L2, HNRNPU, RNF113A, RARS1, RPS16, SF3B4, MRPL21, MTG2, PGGT1B, GTF2H1, MRPL24, MED25, THOC7,
NUCLEOLIN, DNAJA3, U2AF2, MRPL58, RPS6, NDUFA11, SYS1, AP2S1, H2BC4, RAD1, DDX49, KRTAP5-10, DYRK1A, POLR2H, RTEL1, SCFD1, FARSB, KAT7, DDX47, ISCU, CRCP, SENP6, UROD, USP39, PCGF1,
MRPL27, NUF2, MRPL19, PDCD7, WDR36, TP53RK, PCBP1, XRCC2, UQCRQ, NUTF2, PNPT1, CLTC, SIN3A, NDC1, TAF1, PABPC1, UTP15, FNTA, TIMM10, UQCRC1, SF3A1, PNO1, ADSS2, CLNS1A, ORC4,
PPP2R1A, CCNL1, RBBP5, MRPL37, DDX10, HUS1, MRPL40, GMPPB, MEN1, POLR1B, TAF10, POT1, ATP6V1H, MARS2, SLC7A5, KIF11, SRP54, STK11, MZT1, MBTPS1, HSD17B10, ACIN1, ELOC, NOL7, UBB,
SEC61G, LDB1, CDC123, PPA1, WDHD1, TARS1, TFIP11, NDUFS2, FCF1, MRPS12, NAA25, DDX18, CTNNBL1, DPP9, ALG14, GPN1, RRP1, DLD, MEF2D, TRIM49D1, NOL10, NDUFB2, NDUFA8, CTPS1, SETDB1,
MRTO4, AFG2B, RPS13, NDUFA1, CTR9, PSMB7, UBA2, COX6C, RFK, SUMO2, MAX, SGF29, MRPS25, SAP18, PSMC2, PSMD14, MRPL39, MRPS5, RPL27, RPP14, ATP6V1D, DHX8, TPI1, CLSPN, MBTPS2,
MRPL45, PSMA5, SINHCAF, PSMG3, DDOST, NMT1, LMO2, POLE2, METTL14, RPL38, FDX2, MED9, UQCRFS1, MRPL36, U2SURP, TBCD, BCCIP, NRBP1, OPA1, SF3B2, SDHD, RPS25, YIPF5, NDUFS5, KPNB1,
NDUFA9, YJU2, DBF4, PGAM1, WARS1, DROSHA, H2BC13, ACAD9, MRPS26, EPRS1, TNPO3, UPF2, PAPOLA, DAXX, MTFMT, NDUFAF1, GOT2, MDN1, PPAN, RBM25, SDHB, SRFBP1, RAMAC, POLD2, NOPCHAP1,
UPF1, MRPS10, SLC25A3, YAE1, RPL7L1, ATP5MG, RBBP6, LIG1, MED19, NDUFAB1, CCT2, HDAC3, BCAS2, TUBA1B, FARSA, CCNA2, GTF2H2C, ALYREF, TMEM183A, ATP1A1, CEP55, NRF1, NASP, POMP, URB1,
HNRNPA2B1, TPT1, RNF4, SLC35B1, BRF1, RAD17, MYBBP1A, IRF2BP2, STN1, VDAC1, EXOSC2, CLASRP, RANGAP1, NPAT, ATP5PB, YKT6, MCM10, LIAS, POM121C, MRPL44, CCT7, HAUS7, NDUFAF7, SDAD1, UTP23,
RINT1, MRPL46, ATP6AP2, SPDL1, AHCYL1, TUBGCP3, SF3A2, AARS2, DYNLL1, MRPL10, PFN1, ACLY, SUPT7L, UTP25, COPE, H2BC21, ERVW-1, CENPC, CPSF1, RABGGTA, POLR3C, TEX10, CMPK1, NELFE, TXNL4B,
NCAPD3, AFG3L2, COX20, COX5B, BMS1, HAUS8, TIMELESS, NLE1, GFPT1, H2AC17, ISY1-RAB43, GTF2F1, NOL12, PGS1, MRPL38, PMF1-BGLAP, CSTF3, BRIX1, ANAPC1, GFER, PMF1, MDM2, USP37, TRPM7, TAF13,
MTPAP, CENPN, CHCHD3, ZNF407, TRRAP, ATP6V1E1, GEMIN7, HAUS3, RNF103-CHMP3, COX7C, HJURP, TUBGCP6, ZNG1A, MED26, NUP43, SNRNP70, ANAPC4, ATXN7L3, VMP1, GTPBP8, TRAPPC5, POLR1C, COQ2, MTERF3, ARID3A,
PSMD13, PQBP1, WDR12, SRSF11, BUB1, ATP5F1D, LLPH, SMNDC1, GET1, BOP1, PTPN7, CSNK2B, H2AC14, TOMM22, SUPT20H, CHERP, DSN1, MRPL28, MRPS22, DDX39B, NSMCE2, COG8, ALAS1, MCM4, ABT1,
TIMM44, CHMP6, EXOC5, KRTAP9-4, KAT2A, ORC5, RNF20, NUMA1, MRPL54, H2AC6, SETD1B, NGRN, H3C14, ATRIP, SETD1A, COA5, PPIL4, TEN1, POP4, NDUFS1, SMS, TFAM, ZNF217, RTRAF, GEMIN4,
VPS37A, TAMM41, EIF5, EXOC3, ZNHIT6, RMP64, NHP2, SPCS3, KDM2A, MUC20, TELO2, MCM3, E4F1, PLK4, AHCY, ETF1, RFC3, SEPSECS, TRAPPC11, H2BC12, H2BC6, MRPS34, FIS1, INTS4, PDCD11,
PPM1D, TXN, DPF2, PDSS2, MRPL55, HMGCR, CENPE, YARS2, RPTOR, MED7, SNRPB, PFDN2, EIF3M, RANBP3, POLD3, SRSF10, PTTG1, NDUFB4, DDX27, NSUN4, BMI1, DCTN5, GPS1, MAD2L1BP, CIAO3,
SMARCB1, HUWE1, VPS72, EXOSC7, TUBA1C, PLRG1, HSPE1, DLST, AFDN, RPP21, KRTAP9-6, SS18, MRPL9, SLC20A1, CPOX, NUP160, FTSJ3, RPL4, CTCF, HINFP, DHFR2, TSEN2, SNF8, KRTAP5-6, CDAN1,
BAZ1B, FNTB, XCL1, TEFM, TPX2, AKIRIN2, DEXI, IFNA1, NMD3, NUFIP1, SRP68, RAE1, KRTAP5-11, IMP4, EXOSC4, MRPL50, CHCHD4, NDUFA3, WDR7, AURKAIP1, ZC3H8, TTI1, EIF4G1, PRR13, DNAJC8,
TMX2, EXOC2, USP10, GTF2A1, GEMIN5, GBF1, STX18, CPSF6, COX5A, GTF2F2, CYCS, THAP5, RMP24, PTPA, PSMA4, SDE2, CHCHD1, KRTAP4-8, ANAPC2, CCDC59, CDC26, HNRNPC, MRPL14, PSMD4, MTOR,
GABPB1, FBXO5, KMT2D, BRD4, NDUFS7, MAU2, GTF3A, ZNF574, HAUS5, EXOSC6, CCDC86, EXOSC5, MEPCE, SUDS3, PRPF40A, RAD9A, ATMIN, KNL1, MAP2K2, NELFA, WNK1, MRGBP, POTEG, DYNC1H1, VCY,
WDR48, LIN52, TBCA, PPP1R11, MTO1, ATP5F1C, TRIM73, ISCA2, AMD1, SRRT, DPH3, RNGTT, FAM32A, GAPDH, MRM3, LCE1A, KATNB1, SYVN1, VMA12, MRPL20, LDHA, MAGOH, VMA21, WDR5, COX18,
ZC3H4, H3-4, COG4, ESS2, SCO2, H2BC5, RHOQ, HAUS4, CDK7, CCNC, DHX33, DHX9, DENR, POLR1A, NRDE2, GNL3L, BARD1, NDUFB6, CDC42, PRAMEF11, NUP205, NAA10, E2F3, GGPS1, PHF5A,
NUDCD3, KANSL2, RPS10, EXOC1, TTI2, ZNHIT1, GCSH, FAR2, DDX46, ALG11, NOP14, EEF1G, RNPS1, NDUFS3, SNRNP48, ZRSR2, NUP98, ACSL4, TAF5, ALG1, SHQ1, GABPA, HAUS6, SLIRP, EIF2S1,
ARHGAP11A, ORC1, EXOSC8, NGDN, EP300, NUP214, UTP11, CFAP20, MRPS11, THAP11, CCT5, RPL35A, RBM8A, CAB39, PI4KB, DCTN3, SMC2, MAP1LC3B, RNPC3, CDC6, AATF, PISD, TBL3, TSR1, ATAD5,
MASTL, TOMM70, DSCR4, H2AC12, LCE2B, HSP90B1, ZNF335, API5, DDX28, XPO1, KRT86, MSTO1, UBA1, KRTAP4-2, TMA16, ATP6V1F, MARCHF5, MRPL11, RASA4B, BANP, MTCH2, DCTN2, INTS3, METTL16, BRD8,
INTS2, MRPL1, H3C13, SLC25A26, LSM12, TSC2, MRPS18C, DDX41, GLE1, MED17, LEO1, NOLC1, WDR55, BCS1L, RMI1, VPS16, DMAC1, GNL2, ATP6V0B, MRPL35, RPL22L1, EIF4E2, POLR3F, DDX24, DHPS,
FBXO7, CHMP3, MED15, PSMG1, ATP5PF, POLR3K, ATL2, NPM1, RRP7A, H2BC11, RBM19, TAF7, OLA1, KMT2B, OSGEP, QRSL1, RBSN, POLR2M, ZNF486, KRT81, DNTTIP2, SPAST, YEATS4, DDX6, PSTK,
DHX16, ZNG1C, PSMG2, MRPS28, SLC25A5, CACTIN, NDC80, PWP1, RPS29, MRPL48, INTS8, SSX2, USP1, PRPF18, XAGE3, TSPY1, AHR, MRPS23, ATP5F1B, NOM1, CRCT1, PRPF6, POLR3E, DDX52, TRMT5,
GTF3C3, SCGB1C1, IMMT, HGS, CRIPTO, URI1, NUP88, FASTKD5, BUD31, HAUS2, DYNLRB1, KRTAP5-1, BANF1, EEF1B2, GTF3C1, CMC1, BNIP1, TCERG1, TSEN54, EIF3E, INTS10, INTS1, DNAJA1, FAM168A, TTF2,
ATXN10, PSMC4, MRPS16, DCTN6, CDC73, MYL12A, GINS3, DHX38, PPIAL4G, KLHDC3, PSMC5, CCAR1, EIF1AX, SYNCRIP, CDCA8, SSX4, ZBTB17, IL9R, EIF3C, NFRKB, LIMS4, MNAT1, ARHGEF35, LTV1, SPCS2,
UQCRH, BRPF1, PSG5, RPL37, VCF2, YTHDF2, MRPS31, PSMD1, RBMX2, KRTAP9-2, DNLZ, KDM1A, ELP4, RPL24, AURKB, PSMC1, C12orf75, ARF4, AIRIM, IFNA21, RABL2A, KMT2A, NDUFV1, IDI1, ZNF830,
TFB2M, FAF2, RRAGA, TMA7, ABCB7, SPRTN, SLC39A10, SEPHS2, NDUFA5, CNOT1, AP2M1, ZNF492, MT1E, TOMM40, TUBGCP2, PMS1, TADA1, CCDC144A, CTDNEP1, SMARCE1, MTG1, RFT1, MRPL42, YWHAE, GTF3C2,
COXFA4, UTP14A, NSL1, METTL15, SRP9, NEK1, PLA2G10, UBAP1, LCE2C, ODR4, RTN4IP1, CAMLG, ALG13, MRPL16, EPN1, CCT4, NRBF2, H2AC11, KRTAP10-9, RER1, PCF11, FAM25A, SPTLC2, PARS2, DICER1,
TCP1, GGTLC1, KDM5C, COPG1, SSX5, UBE2S, MRPS2, COG3, COPS4

Cells: OCI-AML-2 (Acute Myeloid Leukemia Cell Line)
Setup: Timecourse, 14 Days
Phenotype: cell proliferation
